Organism: Homo sapiens
Source: Enrichr library LINCS L1000 Chem Pert
Set type: genes differentially expressed after treatment with a drug or compound
Resource: https://clue.io/

Up-regulated or higher (47):
ABCB6, ABI2, ABR, ACO2, ACTL7A, APEH, APOA1, ASPHD1, CCNA2, CCND2, CDC45, CLIP1, COL8A1, COX7A2, DENR, DHRS2, DOCK6, DTL, EDA, ERG28, GNG11, GYS1, IDUA, IL1RN, KCNK5,
KCNMA1, L1CAM, LOX, LOXL1, MSX1, NOTCH1, NPDC1, NR3C1, PLP1, PLS3, PLXDC1, PRB1, PSMC6, PTBP2, PTK2B, RAD50, SLC38A6, SMC1A, SQLE, SUGCT, TRIM13, ZNF329

Down-regulated or lower (40):
ACTL8 ALDH3A2 ANKRA2 ARID5B ASPH ATP2B1 BBX C11orf71 CALM1 CALU CCDC59 CCL18 CHD7 CLEC4M DBP DEPDC5 DTNA EPB41L2 FAT1 GH1 GM2A HAVCR1 HLA-DMA HOMER2 HTRA1
IGFBP1 IGFBP2 ITGB5 LPGAT1 ME2 NALF2 NOX4 PDIA6 PRCP PTPN1 R3HDM4 RGS2 TSKU XBP1 ZNF451

Set: CPC004 HA1E 6H-chlorprothixene hydrochloride-10.0
